Gene set: GYPC
Species: Homo sapiens
Database: Harmonizome dataset CM4AI KOLF21J CRISPRi Gene Perturbation Atlas
Description: glycophorin C (Gerbich blood group). Glycophorin C (GYPC) is an integral membrane glycoprotein. It is a minor species carried by human erythrocytes, but plays an important role in regulating the mechanical stability of red cells. A number of glycophorin C mutations have been described. The Gerbich and Yus phenotypes are due to deletion of exon 3 and 2, respectively. The Webb and Duch antigens, also known as glycophorin D, result from single point mutations of the glycophorin C gene. The glycophorin C protein has very little homology with glycophorins A and B. Alternate splicing results in multiple transcript variants. [provided by RefSeq, Feb 2012] (NCBI Entrez Gene Database, 2995)
Set type: gene perturbation
Association: gene-gene perturbation associations by differential expression of gene A following perturbation of gene B
Measurement: gene expression by RNA-seq

Increased expression (204):
MS4A6E OSGIN1 HYAL4 MYBPC3 OR10A6 GSTM5 FOLR2 GRIA2 SSTR3 PCDHB1 RAX ALK LRRD1 SLC6A2 SCGN FBXL8 DUXA IZUMO3 CYP2A13 NUGGC ARSF TRAT1 NR4A3 CCDC83 SOST
NR2F2 ZC2HC1B GPR179 OR51I2 NKPD1 GPAT2 BMP3 NRROS CYP4F12 GNAT2 OR1L8 UMODL1 APOBR LRRC63 RFX6 GPRC5D LRTM3 PLAAT2 GBP6 AVPR1A SPRR2E CEACAM3 GRAP NDP RNF183
CLXN ELOA2 LOC114841035 CPNE8-AS1 NHERF4 ZNF593OS H4C15 LHFPL7 PPDPFL DEFB131B UGT2A1 HNF1A SOAT2 PTP4A1 CBLN3 ANXA10 SCN10A TNFRSF17 KLF14 ZNF98 SLC22A10 OR2AT4 LRIT3 PCDHGC4 FRK
VCX3A SBSN SLC12A3 OR2L2 AMY2A ZIC4 SLC22A16 MMP10 TIGIT KRT222 KLF2 KAZALD1 CAMK2B OAZ3 COX6A2 PCDHGA3 GPR119 ITGAD AQP4 EFCAB3 APOD GP1BB TFAP2A FNDC9 KCNK9
APLNR MRGPRE DNAH12 MUC13 ALOXE3 TAT CYTH4 CAPSL ROS1 DAOA LRRN4 WNT2 SMPD1 SRD5A2 OR4D1 CTSW XIRP1 RGCC RAB40AL HLA-DQA2 PTPN20 PTPN22 C8G LY96 TAPBPL
GOLGA8K CLCA2 EIF3CL APOL3 LRRC38 OR11G2 ABCD2 PSMA8 KIR2DS4 ANKRD62 ALLC GRAP2 CARNS1 ANGPTL3 LRRC74A TRPM8 KRT12 WFDC10A GBA3 TGM1 DUSP15 CENPQ ARRDC2 ABI3BP DYNLL1
CFAP61 VASP FGF20 DPP7 ZNF678 OCEL1 SF3A3 ZNF711 ITM2B CCDC127 ARGLU1 ATXN1L RAPGEF1 MXI1 BAX DNAJC25 HSD17B11 HORMAD2 KCNH1 CALCOCO1 VPS16 ZNF346 LGALS14 DPH3 HSP90AA1
ZNF615 FLRT2 HAUS3 SPSB4 NOL12 UBE2G1 CYP20A1 SYT6 SNX5 INTS6 DHX58 MPST SS18L2 ICA1L NT5C3B FMNL1 MED18 PDCD6 TMEM63B MBNL1 REL PATZ1 NUP54 PDE12 SPRYD4
ATG13 PAFAH2 GLIPR1L1 CTTNBP2

Decreased expression (82):
- TTLL9 (tubulin tyrosine ligase like 9)
- DISP3 (dispatched RND transporter family member 3)
- GYPC (glycophorin C (Gerbich blood group))
- GABRD (gamma-aminobutyric acid type A receptor subunit delta)
- SARM1 (sterile alpha and TIR motif containing 1)
- CPO (carboxypeptidase O)
- DLEC1 (DLEC1 cilia and flagella associated protein)
- ACTL6B (actin like 6B)
- NWD1 (NACHT and WD repeat domain containing 1)
- ZNF503 (zinc finger protein 503)
- AHSG (alpha 2-HS glycoprotein)
- GRAPL (GRB2 related adaptor protein like)
- TMIGD1 (transmembrane and immunoglobulin domain containing 1)
- C8orf48 (chromosome 8 open reading frame 48)
- NANOS3 (nanos C2HC-type zinc finger 3)
- ZDHHC15 (zDHHC palmitoyltransferase 15)
- C1QL2 (complement C1q like 2)
- FAM186B (family with sequence similarity 186 member B)
- CDKN2A (cyclin dependent kinase inhibitor 2A)
- ABCB11 (ATP binding cassette subfamily B member 11)
- C11orf91 (chromosome 11 open reading frame 91)
- CA5A (carbonic anhydrase 5A)
- F2RL3 (F2R like thrombin or trypsin receptor 3)
- SFRP5 (secreted frizzled related protein 5)
- SEZ6L (seizure related 6 homolog like)
- RIIAD1 (regulatory subunit of type II PKA R-subunit domain containing 1)
- ATP6V1A (ATPase H+ transporting V1 subunit A)
- ROBO1 (roundabout guidance receptor 1)
- IKZF4 (IKAROS family zinc finger 4)
- RNASE1 (ribonuclease A family member 1, pancreatic)
- TRIP13 (thyroid hormone receptor interactor 13)
- PSD3 (pleckstrin and Sec7 domain containing 3)
- GGCX (gamma-glutamyl carboxylase)
- LAMC3 (laminin subunit gamma 3)
- FIGNL2 (fidgetin like 2)
- AIG1 (androgen induced 1)
- CACNA1G (calcium voltage-gated channel subunit alpha1 G)
- CMC2 (C-X9-C motif containing 2)
- ILDR1 (immunoglobulin like domain containing receptor 1)
- PMAIP1 (phorbol-12-myristate-13-acetate-induced protein 1)
- PDE7A (phosphodiesterase 7A)
- ASCC3 (activating signal cointegrator 1 complex subunit 3)
- TIMM9 (translocase of inner mitochondrial membrane 9)
- THEM4 (thioesterase superfamily member 4)
- POLRMT (RNA polymerase mitochondrial)
- CYP11A1 (cytochrome P450 family 11 subfamily A member 1)
- SFN (stratifin)
- EXOG (exo/endonuclease G)
- LOC728743 (zinc finger domain-containing protein LOC728743)
- DOLK (dolichol kinase)
- BAIAP2L1 (BAR/IMD domain containing adaptor protein 2 like 1)
- PPM1M (protein phosphatase, Mg2+/Mn2+ dependent 1M)
- ABHD1 (abhydrolase domain containing 1)
- PLEKHN1 (pleckstrin homology domain containing N1)
- ASF1A (anti-silencing function 1A histone chaperone)
- ASB14 (ankyrin repeat and SOCS box containing 14)
- FAM216B (family with sequence similarity 216 member B)
- EIF3F (eukaryotic translation initiation factor 3 subunit F)
- CCZ1 (CCZ1 vacuolar protein trafficking and biogenesis associated)
- ZNF285 (zinc finger protein 285)
- CSRNP1 (cysteine and serine rich nuclear protein 1)
- SLC37A2 (solute carrier family 37 member 2)
- GNL2 (G protein nucleolar 2)
- KIAA0232 (KIAA0232)
- CCNDBP1 (cyclin D1 binding protein 1)
- PDE5A (phosphodiesterase 5A)
- KIF16B (kinesin family member 16B)
- TRIML2 (tripartite motif family like 2)
- KBTBD6 (kelch repeat and BTB domain containing 6)
- PTCH1 (patched 1)
- NCAPG (non-SMC condensin I complex subunit G)
- ZBTB9 (zinc finger and BTB domain containing 9)
- NUTM1 (NUT midline carcinoma family member 1)
- ADAP2 (ArfGAP with dual PH domains 2)
- MRRF (mitochondrial ribosome recycling factor)
- R3HCC1 (R3H domain and coiled-coil containing 1)
- ASAH1 (N-acylsphingosine amidohydrolase 1)
- PKIB (cAMP-dependent protein kinase inhibitor beta)
- MAP2K5 (mitogen-activated protein kinase kinase 5)
- EGLN3 (egl-9 family hypoxia inducible factor 3)
- ERBB4 (erb-b2 receptor tyrosine kinase 4)
- PSMB8 (proteasome 20S subunit beta 8)
